Organism: Homo sapiens
Source: Harmonizome dataset LINCS L1000 CMAP CRISPR Knockout Consensus Signatures
Set type: gene perturbation
Association: gene-gene associations by differential expression of gene A following perturbation of gene B
Measurement: gene expression by L1000 assay

Increased expression (250):
ACAT2, IGFBP2, LYZ, DCXR, PITX3, LCN2, F2RL1, HSPB1, S100A9, S100A8, TUBB2A, ECI2, FABP1, BCL2A1, BPHL, PCK1, IDH2, FAR2, CA12, AOC1, GPX2, HSD11B2, CCL20, NTS, SNCA,
TIMM22, LTF, CEMIP, DHCR24, IFITM2, FST, BIRC5, CFI, FXYD2, GYPC, CDC20, CYP4F3, GMDS, CRYL1, CXCL8, LGALS4, PI3, GSTO1, ADORA2B, JPT2, FAM171A1, TMEM14B, F2R, LYRM4, PECR,
FCGBP, CLCA1, RPA3, MAL, RARRES1, TMT1A, TMEM38B, S100A7, SLC3A1, MMP8, NPRL2, PAH, DLK1, IFRD2, HBB, SERPINB6, CIAO3, ASH2L, ARPP19, IGFBP5, CD9, NQO1, SPINK4, SIRT5, VCAM1,
HMGCR, DPH5, DPEP1, GCA, AK4, CDC42, CXCL12, DHRS3, LAGE3, PITPNC1, GUCY2C, HPGDS, GJA1, RCAN1, CEACAM8, AMH, CETN2, KRT20, HLA-F-AS1, CALB1, HTRA1, ARG1, CXCL3, CD59, MLX,
CXCL1, SIVA1, MGAM, SDHAF3, HSD17B8, LEFTY1, IPO13, C1QBP, FGFR4, COA3, S100A12, CD200, EDN1, B3GNT1, BHMT, PPP2R3C, RPP40, ALDH1A1, GBA3, LSM2, PTGS2, ELF3, BRCA1, EAF2, NQO2,
SLC2A4RG, BAMBI, CD300A, CYP51A1, PLPBP, NHS, COG2, SLC27A2, LACTB2, ERAP2, MDK, GNG7, AKR1A1, RRS1, DEFA4, OPHN1, RNASET2, ARSL, PSMB3, CCNA2, SIGIRR, HMMR, DCK, RGS4, ADH5,
PIMREG, STEAP1, BBOX1, SLC17A3, MLF1, ATP10B, PIPOX, CALM3, ADD3, CHEK2, LCP2, CYP4F2, CYP3A5, TRIB2, GNG4, MUC2, CST7, AKR1C3, GLUL, SSR1, GLO1, IL7, IGFBP1, MAGEA3, TMEM176A,
CSTA, MMP9, DKK1, RPL36, RFC2, POLE2, BTF3P11, HLA-DOB, RPS4Y1, NOX1, RRAGA, TMEM14A, RNASEH2A, NUSAP1, SMAGP, SURF1, IFT46, DLGAP5, DIRAS3, UQCRC1, PAFAH1B3, RPL14, AKAP12, ELOVL2, GINS1,
EIF4EBP1, SLC5A6, S100B, ATP5PD, KLRB1, PGLYRP1, CDX1, COX7A2L, ICAM2, PRG2, SERPINB9, ACP6, PCYT2, RABEPK, CDCA4, BPI, CDKAL1, RPS14P3, PSPH, GPA33, NSG1, EIF3I, TP53TG1, UGT2A3, LYVE1,
TPX2, MYRIP, GLDC, PTPRZ1, SRPRB, FGFBP1, APOC2, SCNN1A, ACSM3, DOK5, DCTPP1, IFT52, RNF144A, APOC1, RPS5, ITGAE, MIPEP, ICAM3, SULT1B1, SNRPD2, NDUFB5, FAM162A, HS1BP3, UGT2B28, ZNF395

Decreased expression (249):
ADO, SSBP2, GNAS, IFI44L, IFI27, HSPB8, TENT5A, EGR2, LUM, SLC30A1, GOLGA8A, MX1, ANOS1, CYP4B1, STK26, MAP7, TGFBI, NBPF10, ANXA5, APLP2, CXCL10, PTN, IRS2, PAFAH1B1, SLC24A3,
HSPA1A, LY6E, EGFL6, TIMP1, SIK1, SIDT2, TSPAN13, SCUBE2, GALNT7, DUSP5, COL15A1, SEMA6A, KRT7, PHACTR2, HMOX1, EPB41L3, MET, REEP1, CXCR4, DOCK9, NIT1, NOTCH2NLA, AMOTL2, COL14A1, OLFM1,
JMJD1C, CXCL11, NOTCH2, CD40, MMP2, BST2, FN1, TAGLN, ENTPD4, MAN2A1, SCGB1D2, SLC38A1, COL11A1, HK2, NEAT1, DCLK1, ASNS, TCF4, ISG15, BRD4, WDR7, VAMP1, PODXL, SLC39A6, IFIT1,
DNAJA3, STAT6, GOLM1, NEFH, ARNT2, TCTA, HSPA4, IGF1, MFAP5, SYCP2, BASP1, SLC7A5, PBX3, IGF2BP3, MIR22HG, AQP1, RGS5, AKAP8, CHN1, HSPA6, RTN2, LGALS3BP, TACSTD2, TRIO, MXRA5,
EDNRA, IRS1, LIMCH1, NARS1, RET, TTN, AMIGO2, TMPRSS4, TGM2, RNF4, TENM3, COL16A1, TNNC1, HSPA9, GREM1, ARHGEF7, SMARCC2, EEF1A2, PSCA, HECA, CKM, ADGRG2, MEX3C, RASA4, TNFRSF10B,
ZNF532, KANK2, MARF1, IGF2R, FNBP1, TRIM22, ADAR, SIK3, NAV2, FBXL12, LYST, ARHGAP17, STXBP2, IFI44, ZNF12, FMOD, MYC, PDGFC, MGLL, PLXNC1, SMAD7, SEMA3C, CLU, GBP1, ARHGAP44,
CSAD, MATN2, BAZ2A, ENTREP1, EGR1, DUSP10, VLDLR, ARHGEF3, CADM1, CPB1, ELAPOR1, SOX4, FZD2, PRRC2C, PCDH17, RHOBTB3, FABP4, ASPN, DDX3X, PNN, ZCCHC2, WASL, LAMP1, RBM34, FGF13,
FBLN1, FAM193A, CXCL9, GAREM1, KRT17, KRT14, CALCA, WASHC4, PBX1, ALDH7A1, VPS4B, SETBP1, EIF4G1, C1orf56, RAPGEF2, DMXL2, GNG11, GRIA2, ID1, NPC1, SOX11, SERTAD2, PARP8, ELF4, CDKN1A,
PLXNB2, LEF1, TNS1, RAB9A, KIF5B, DPT, RGS16, MBL2, FNDC3B, SNX1, SCGB2A1, GSN, LAMB3, NFIB, NOAZFP, CDIPT, THAP9-AS1, KDR, OBSL1, FZD10, MEIS1, YY1AP1, VCL, TYMP, PKD1P1,
ZBTB35, PEG10, MYO10, DUSP6, TFAP2C, PEA15, ACTC1, STIP1, SLC16A6, MPPED2, AKAP17A, HAUS3, ZNF638, DUSP7, SCAF11, TARS1, SLTM, BRD2, SCG5, IDO1, SLC20A1, CYB5R2, EFR3A, SLIT2

Gene list: CLEC12A
Link: https://ncbi.nlm.nih.gov/gene/160364
